Organism: Homo sapiens
Source: Enrichr library LINCS L1000 Chem Pert Consensus Sigs
Set type: genes differentially expressed after treatment with a drug or compound
Resource: https://maayanlab.cloud/sigcom-lincs/#/Download

Up-regulated or higher (247):
ABHD17A, ABLIM1, ACOT7, ACTA2, ADCY3, ADD3, ADGRA3, ADGRL2, AFG2B, AHCYL1, AKIRIN1, ALDH1A2, ANK3, ANXA6, AP1S2, ARHGDIB, ARPC1B, ARPP19, ASAP2, ASB9, ASPN, ATP2B1, ATXN1, AUTS2, BCAS3,
BGN, BIRC3, BMI1, BMP7, CAPZB, CARM1, CCN2, CCN3, CCR7, CD93, CDKN1B, COL15A1, COL3A1, COL4A3, COL4A5, COL6A1, COL6A2, COL9A2, COMP, COQ8A, CORO1A, CPVL, CRK, CXCL14, CYTL1,
DEGS1, DLK1, DNPEP, DPEP3, EBNA1BP2, EDN1, EDNRA, EIF4A1, EIF5B, EMX2, ENPEP, EPHA3, ERO1A, ESR1, FABP6, FEZ1, FGF13, FLNA, GALC, GCG, GEM, GNAS, GOLGA8H, GOLM1, GPM6B,
GRK2, GSTT1, GTPBP8, GUCY1A1, GUK1, HOPX, HPRT1, IFI16, IFI27, IFI44, IFI44L, IFI6, IFIT1, IFIT5, IFITM1, IFITM3, IL13RA2, IL2RG, INHBA, INPP5A, IRF7, ISYNA1, KCTD12, KIAA0753, KIF5B,
KLF4, KLHL41, KLK11, KRT81, LAMP2, LAMP5, LCP1, LEF1, LGALS1, LGR4, LIN37, LPCAT1, LSP1, LYRM2, MACF1, MAGEA1, MAGEA11, MAMLD1, MAP4K4, METRN, MEX3D, MFAP2, MGP, MICAL2, MLLT3,
MMP10, MRPL19, MSN, MSRB2, MTRR, MYBPC2, MYH3, MYLIP, NADSYN1, NBPF10, NELL2, NFKB2, NFKBIB, NOTCH2, NPDC1, NR4A1, NVL, OAT, OSBPL8, OSR2, PAK1, PAK6, PARD3, PCP4, PDE8A,
PHACTR2, PIP4K2A, PLAGL1, PLCB1, PLEKHA1, PLVAP, POSTN, PPIB, PPP1R9A, PPP2R3C, PRDX2, PRKCQ, PROM1, PRR16, PSD3, PSME4, PTGER4, PTH2R, PTPRG, QKI, RALGAPA1, RAP2C, RASGRP1, RBMS1, REG1B,
REG3A, REL, RELB, RFNG, RGS4, RGS5, RHOB, RHOBTB3, RHOC, RNF128, RNF19B, RNH1, RORA, RYR1, S100A10, SCG5, SCUBE2, SEMA4C, SERPINF1, SERPINI1, SHC1, SIX2, SLC12A2, SLC26A2, SLC2A10,
SLC6A8, SMAP1, SNX7, SOBP, SOX4, SPAG5, SPARC, SPARCL1, SPATS2L, SPRY2, SPTAN1, SST, STUB1, SUPV3L1, SVIL, SYCP2, SYNGR2, TARBP1, TAX1BP3, TESK1, TFF1, THBD, TIMP3, TKTL1, TMEM158,
TMEM204, TMEM87A, TNFAIP3, TNFSF10, TNNI1, TOMM34, TPBG, TPK1, TPSAB1, TPSB2, TYMP, UBE2G2, USP13, UVRAG, YME1L1, YPEL1, YWHAB, ZBTB10, ZC2HC1A, ZEB1, ZIC1, ZNF32

Down-regulated or lower (245):
ACAT2, ACSL1, ADGRE5, ADH1A, ADH1B, ADM, AHNAK2, AKAP12, AKR1C1, ALDH1A1, ALG5, APOC1, ARG1, ATF4, AZGP1, AZIN1, BCL2A1, BEX1, C1QB, C1R, C1RL, C1S, C2, C3, C4BPA,
C6, CAPZA2, CAV1, CCNB1, CCNB1IP1, CCNL1, CD163, CD36, CD52, CD9, CDH1, CDK1, CEACAM5, CEACAM8, CES1, CFH, CFHR2, CHI3L1, CHL1, CHMP4A, CHN1, CIAO3, CLDN10, CNOT4, COBL,
COLEC12, CP, CPQ, CPS1, CR2, CRIP2, CRP, CSTF3, CTNNB1, CTSS, CXCL13, CXCL9, CYB5A, CYP1A2, CYP2C9, CYP2E1, CYP4F3, DEFA4, DLD, DNAJA3, DRAM1, DSE, EIF1B, ELF1, ESRP1,
F5, FADS1, FADS3, FCGR2B, FHIT, FKBP1B, FPGS, FPR1, FSD1, FTH1, GABARAPL1, GABRP, GADD45A, GAL, GC, GCLM, GCNT1, GHR, GLDC, GNAI1, GNG4, GOLPH3, GPM6A, GPX1, GPX2,
GRIK2, GSAP, HACD1, HBB, HBD, HEATR1, HMOX1, HP, HS3ST1, HSD17B2, HSPA8, IDO1, IFRD2, IGF2BP3, IL15, INA, IRS2, ITGA6, ITGAE, ITIH1, ITIH2, ITIH3, JMJD6, KANK1, KCNN4,
KIT, KRT15, KRT23, KRT7, LDHB, LTF, MELK, MET, MICU2, MKNK1, MME, MMP12, MMP8, MMP9, MNDA, MRPL57, MRPS27, MTA1, MTCL1, MTHFD1, MUC5AC, MUC5B, N4BP2L2, NNMT, NQO1,
NTS, NUP58, OLFM1, OPHN1, OSBPL3, OXTR, P2RX5, PARP4, PCNA, PEG3, PERP, PGD, PHLDA2, PIM1, PLAAT3, PLBD1, PLCB4, POLR1D, POLR2G, POLR2K, PPL, PRKAR2B, PRKCD, PSG5, PSIP1,
PTS, PUF60, QPCT, RAB13, RAB25, RAF1, RAI14, RALYL, RAMP1, RANBP6, RCHY1, REXO2, RIPK4, RPS17, RRM2, RUBCNL, RUVBL1, S100A12, S100A8, S100A9, SAP18, SCD5, SDC1, SELENOT, SEMA5A,
SIK1, SINHCAF, SLC1A1, SLC1A3, SLC7A1, SLC7A11, SLCO1B1, SLCO4A1, SMAD4, SOD2, SORBS2, SOX10, SPP2, ST6GAL1, STC2, STEAP1, STX1A, SYNM, TBC1D4, TCIM, TCN1, TCTN2, TFPI, TFR2, TFRC,
TGM2, TIMM9, TIMP4, TKT, TMEM14B, TMEM164, TNC, TNFSF4, TNS3, TPM4, TRIM14, TRIM22, TUBB6, U2AF2, UGP2, WTAP, YPEL5, ZMYM2, ZNF24, ZW10

Gene set: Methyltyramine
